Organism: Homo sapiens
Source: Enrichr library LINCS L1000 Chem Pert
Set type: genes differentially expressed after treatment with a drug or compound
Resource: https://clue.io/

Up-regulated or higher (123):
- SLC25A13 (solute carrier family 25 member 13)
- ATP2B1 (ATPase plasma membrane Ca2+ transporting 1)
- GRID2 (glutamate ionotropic receptor delta type subunit 2)
- PKP3 (plakophilin 3)
- UNC93B1 (unc-93B1 regulator of TLR signaling)
- ETV2 (ETS variant transcription factor 2)
- EDA (ectodysplasin A)
- KAT8 (lysine acetyltransferase 8)
- ZZEF1 (zinc finger ZZ-type and EF-hand domain containing 1)
- DGCR6L (DiGeorge syndrome critical region gene 6 like)
- ARL4A (ARF like GTPase 4A)
- MAGOHB (mago homolog B, exon junction complex subunit)
- PRKAG2 (protein kinase AMP-activated non-catalytic subunit gamma 2)
- ZP2 (zona pellucida glycoprotein 2)
- TBC1D1 (TBC1 domain family member 1)
- ATP6V0A2 (ATPase H+ transporting V0 subunit a2)
- COL8A2 (collagen type VIII alpha 2 chain)
- AAMDC (adipogenesis associated Mth938 domain containing)
- HAB1
- APOOL (apolipoprotein O like)
- ID2 (inhibitor of DNA binding 2)
- C2CD5 (C2 calcium dependent domain containing 5)
- TANC2 (tetratricopeptide repeat, ankyrin repeat and coiled-coil containing 2)
- NOSIP (nitric oxide synthase interacting protein)
- ZNF93 (zinc finger protein 93)
- DAPK1 (death associated protein kinase 1)
- DDB2 (damage specific DNA binding protein 2)
- GNL3L (G protein nucleolar 3 like)
- ABI2 (abl interactor 2)
- PPP1CC (protein phosphatase 1 catalytic subunit gamma)
- GPD2 (glycerol-3-phosphate dehydrogenase 2)
- ELOVL6 (ELOVL fatty acid elongase 6)
- EDEM3 (ER degradation enhancing alpha-mannosidase like protein 3)
- ELAVL2 (ELAV like RNA binding protein 2)
- MAPRE3 (microtubule associated protein RP/EB family member 3)
- ERLIN1 (ER lipid raft associated 1)
- STXBP1 (syntaxin binding protein 1)
- ARHGAP35 (Rho GTPase activating protein 35)
- ZNF839 (zinc finger protein 839)
- CNOT4 (CCR4-NOT transcription complex subunit 4)
- DYNC2LI1 (dynein cytoplasmic 2 light intermediate chain 1)
- PLS1 (plastin 1)
- MAPKBP1 (mitogen-activated protein kinase binding protein 1)
- KCND2 (potassium voltage-gated channel subfamily D member 2)
- MNAT1 (MNAT1 component of CDK activating kinase)
- SULT1E1 (sulfotransferase family 1E member 1)
- KIF18B (kinesin family member 18B)
- IGHM (immunoglobulin heavy constant mu)
- YIPF1 (Yip1 domain family member 1)
- HSPA1L (heat shock protein family A (Hsp70) member 1 like)
- ERG (ETS transcription factor ERG)
- CPA4 (carboxypeptidase A4)
- NR0B2 (nuclear receptor subfamily 0 group B member 2)
- FBXO9 (F-box protein 9)
- ENC1 (ectodermal-neural cortex 1)
- NSUN5 (NOP2/Sun RNA methyltransferase 5)
- GAL3ST1 (galactose-3-O-sulfotransferase 1)
- CYP2W1 (cytochrome P450 family 2 subfamily W member 1)
- CRTC1 (CREB regulated transcription coactivator 1)
- STAT3 (signal transducer and activator of transcription 3)
- POLR1HASP (POLR1H antisense, pseudogene)
- MAIP1 (matrix AAA peptidase interacting protein 1)
- UBE2C (ubiquitin conjugating enzyme E2 C)
- MPC2 (mitochondrial pyruvate carrier 2)
- CCDC30 (coiled-coil domain containing 30)
- TAPBPL (TAP binding protein like)
- FAM163A (family with sequence similarity 163 member A)
- DBP (D-box binding PAR bZIP transcription factor)
- DNMT3L (DNA methyltransferase 3 like)
- ARHGAP33 (Rho GTPase activating protein 33)
- NUDT18 (nudix hydrolase 18)
- CCL25 (C-C motif chemokine ligand 25)
- CPD (carboxypeptidase D)
- EPOR (erythropoietin receptor)
- BTF3P11 (basic transcription factor 3 pseudogene 11)
- DYNC1LI2 (dynein cytoplasmic 1 light intermediate chain 2)
- CDHR1 (cadherin related family member 1)
- RBM15B (RNA binding motif protein 15B)
- ECHDC2 (enoyl-CoA hydratase domain containing 2)
- SPICE1 (spindle and centriole associated protein 1)
- PCDH7 (protocadherin 7)
- NR1H2 (nuclear receptor subfamily 1 group H member 2)
- HUNK (hormonally up-regulated Neu-associated kinase)
- CEP76 (centrosomal protein 76)
- CBLL1 (Cbl proto-oncogene like 1)
- ZNF84 (zinc finger protein 84)
- EPN2 (epsin 2)
- UBQLN2 (ubiquilin 2)
- SNCA (synuclein alpha)
- CPED1 (cadherin like and PC-esterase domain containing 1)
- EI24 (EI24 autophagy associated transmembrane protein)
- SIGLEC8 (sialic acid binding Ig like lectin 8)
- ZRSR2 (zinc finger CCCH-type, RNA binding motif and serine/arginine rich 2)
- HUS1 (HUS1 checkpoint clamp component)
- DCAF11 (DDB1 and CUL4 associated factor 11)
- CCDC177 (coiled-coil domain containing 177)
- AKR1B1 (aldo-keto reductase family 1 member B)
- DAP (death associated protein)
- ANP32A (acidic nuclear phosphoprotein 32 family member A)
- IL16 (interleukin 16)
- ING1 (inhibitor of growth family member 1)
- DDIT4 (DNA damage inducible transcript 4)
- INF2 (inverted formin 2)
- NR0B1 (nuclear receptor subfamily 0 group B member 1)
- CEP83 (centrosomal protein 83)
- BICRAL (BICRA like chromatin remodeling complex associated protein)
- GTSE1 (G2 and S-phase expressed 1)
- CRY2 (cryptochrome circadian regulator 2)
- ADCY2 (adenylate cyclase 2)
- DTL (denticleless E3 ubiquitin protein ligase adapter)
- SASH3 (SAM and SH3 domain containing 3)
- THAP11 (THAP domain containing 11)
- CCDC144A (coiled-coil domain containing 144A)
- ZNRF4 (zinc and ring finger 4)
- AURKA (aurora kinase A)
- RTN3 (reticulon 3)
- DCAF10 (DDB1 and CUL4 associated factor 10)
- ASRGL1 (asparaginase and isoaspartyl peptidase 1)
- CDH3 (cadherin 3)
- AKAP13 (A-kinase anchoring protein 13)
- RFC5 (replication factor C subunit 5)
- CASP5 (caspase 5)
- APOE (apolipoprotein E)

Down-regulated or lower (219):
ATP6V1D, GABRG2, CAPRIN1, GUCY1A2, ESRRA, POU4F3, EGFR, BACH1, ARFRP1, MRM2, ALAD, APP, EML3, LYRM1, COL4A6, GARNL3, H2BC9, RFX5, ATP8B4, SMC4, CRK, AMD1, PTPRC, APPBP2, CD47,
TMEM97, RPN1, ANKRD12, GFI1B, ADGRE3, ANKRD27, OXCT1, WASF3, HMG20B, HES1, GNPDA1, ASPH, EED, ACOT13, CACNB1, OPLAH, H2AC6, ALOX12B, ARHGAP26, GNAS, HROB, CADM4, GK, DKC1, GABRA5,
HNRNPA1, ARL3, AP1S1, ZC2HC1C, ANXA3, ITGB5, LSR, FXYD5, NDUFS3, COL10A1, COL5A1, DNAJC1, GMIP, CETP, DEGS1, ARL1, ATP5MJ, ELMO1, PTMA, ARID1A, CDH18, BRCA2, CLDN9, CRYBB1, ARMCX5,
LINC00574, ANXA5, DCAKD, FLJ11292, CD86, PAFAH1B3, EIF4G1, GPATCH3, CES3, AICDA, ASAP3, GMPR2, BFSP2, ARSL, AMDHD2, CPS1, CCZ1, ALOX12, ARMC9, ABHD2, H2AZ2, CNOT4, HAL, AP4S1, FRAT1,
FRAT2, LDB3, ELOVL5, AP1S2, COA1, ACTR5, CASP10, DLX4, ACTB, DSCC1, CCNC, DAXX, ANO10, DLD, ADCY1, CDK5R1, BABAM2, APAF1, HOXC4, CEBPB, ARSB, KIF14, RPL23AP7, FXYD3, PTK2,
C7, RPL39L, HCG4, DHRS12, SPR, PEBP1, CHD9, CALR, ARRB2, FGF18, FOLH1, ADD3, GTF2A1, FGFR2, TIMM17B, AMH, POU4F2, NPRL3, GPLD1, COX5B, CDKL5, CARMIL1, FERMT2, CENPA, GHR,
SACK1E, MYL9, DEPDC5, HNRNPC, CPNE6, ASB1, CRISP3, GGTLC2, GPX7, ASNS, CNTLN, GRN, MELK, FBXW4P1, ANKRD36BP2, SATB1, CDC14A, PIGB, CILP, CDC123, DUSP3, KCNN2, FUT2, CIAO3, ARMC8,
NENF, EIF4EBP1, RAB31, CYP19A1, ARHGEF40, DCLK1, H2AC8, ANO2, TFDP1, GRAMD1C, GSTA1, EGFL6, HOXB8, BTD, PSME2, CDC42EP3, GYG2, GMNN, IARS2, IL1B, ANKRD55, DYNC1H1, KIFBP, BCL6, DBN1,
STAT5B, ELF5, CHRNA4, TWF2, ARIH2, TRAM2, FGFR3, JMJD6, CD69, GORASP2, GPR25, CDC16, FOXO3, PIK3R3, ZNF862, ATP6AP2, SERPINA6, FUBP1, H2BC5

Set: CPC006 A375 24H-tpca-1-10.0
